CRCGN017_MCF10A.TP53.M_24H:F01
Homo sapiens, Harmonizome dataset Carcinogenome Chemical Perturbation Carcinogenicity Signatures

beta-carotene 50.99 um perturbation at 24 h in MCF10A.TP53.M (Carcinogenome)

Set type: small molecule perturbation
Association: gene-small molecule perturbation associations by differential expression of gene following small molecule perturbation
Measurement: gene expression by L1000 assay

Increased expression (607):
HMOX1, MLLT11, SQSTM1, HBA1, PSMD2, ABHD4, GLRX, TXNRD1, WIF1, UBQLN2, LRP10, DUSP14, ALAS1, POLD4, SERPINE1, RBP4, ABCC1, GABARAPL1, RBKS, CTSL, AKR1C3, USP7, NUCB2, NIT1, NQO1,
GCLM, TNFRSF1A, TMEM50A, OXSR1, MCUR1, PAFAH1B1, DNAJB2, SYNC, SPANXB1, PERP, METTL22, CD55, OPRPN, CDIPT, FTH1, MAP1LC3B, DDA1, TICAM1, FZD1, CHEK1, PDXDC1, MINDY1, ATP1B3, MSRA, CYP4F11,
RAD51C, POPDC3, IGF2R, UNKL, CLTC, TNIP1, ARHGEF2, C2CD2, ARHGEF5, AKR1C1, SLC2A1, SEPHS2, NDRG1, IGFBP6, MVP, SPATA2L, SDCBP, BLVRB, CADM1, FOXO4, TFE3, HPSE, CTSB, PRDX1, SAA2,
YIPF1, RAB8A, TALDO1, ADRB2, DCTN1, RTN4, FHL2, FBN2, RGS2, ARMCX3, PLPP3, WFS1, IST1, ZFP69B, DYNC1LI1, ATP6V0C, KLHL21, SMIM10L1, SCRN1, TPD52L1, TEX14, TES, ADH7, LGALS8, ARL8B,
SLC39A14, CRISPLD2, CCDC92, STC1, STX4, ACAA1, IL6, PPP1R11, LOC122526780, CDPF1, DYNC1LI2, CAMTA2, TM9SF2, DHRS7, HGSNAT, RAP1GAP, CYSLTR2, LILRA3, EMC3, CES1, LEP, OSGIN1, IER3, ARAP1, MEAK7,
BCL2L13, DERL2, PGRMC1, ATP1B1, FBXO11, LBP, ZMPSTE24, ZNF682, MAP1B, SLC25A20, SLC7A11, ALDH3A1, PTHLH, IL4R, RAB3GAP1, IFT54, STATH, EPHX1, PPP1R2, PPP2CB, CLU, ELOVL4, GAN, INPP4B, UCHL3,
SF3B4, DNAJC3, SCCPDH, CTSA, UBE2Q1, KCTD9, GBA1, ADM, VEGFC, MSX2, TIMP2, GARS1, DNM3, ZNF492, SLC67A1, PANX1, SV2B, NABP1, TMEM127, SEC62, SPI1, SCPEP1, UGDH, KCNK1, PTCRA,
ACVR1, PRH1, PSMB6, SRP14, PLEC, RRAGC, DNAJC2, TGFBI, MMAB, SULT1A2, PPP4R3B, CRYGB, NIBAN1, SIL1, NUDT9, ZNF81, CGB8, DBN1, LTBR, PDLIM1, MAP2K1, PTPN1, GNGT1, CARS1, MUC7,
RIPPLY3, CHMP7, GLIPR1, CX3CR1, DOHH, RNF114, WTAP, ADGRD2, LOC127933115, INPPL1, CEMIP2, KEAP1, SIK3, ISG20, PSG5, SOD2, CHIC2, SPANXA1, FXR2, PSMD4, CAB39L, RNLS, ZNF804A, CHPF2, GTF3C1,
CYP1B1, CTSZ, ZFTA, PSG2, EML1, ITGBL1, DDX19B, DLX5, RHOQ, NOL3, MAGEB3, KIAA0232, HAPSTR1, MAFG, FDX1, TOB1, ZNF711, MROH9, ABI1, CLCA2, SLC35F5, HKDC1, FAM110B, ZNF80, CSF3,
CDCP1, KIF3B, GCM2, ARHGEF4, RABGEF1, MYH9, PTGFR, STC2, RABEP2, SLC16A6, LMF1, SLC30A4, NFE2L1, TDP2, ACAP2, PELO, UBE2G1, ARHGAP17, AP1G1, VHL, TP53BP2, ALDH2, KRT24, ERBIN, IGF2BP2,
RAB11FIP5, CYB5R2, NXPE3, EPAS1, DSPP, GATAD2A, ATP6V0E1, PUM1, INHBE, RAB9A, CYB5R1, KDM6B, DDX10, SHARPIN, SLCO4A1, BNIP3L, F11R, ITPKC, DOK7, PROS1, MAIP1, PCYT1B, NDEL1, ADAMTS9, RAG1,
CERS2, ARG2, DYNLRB1, MYO5A, ATP9A, CUX1, USP47, TSC22D1, SECTM1, TNN, LARP6, SHC1, MAPRE3, AMOTL2, IL26, DUSP4, COPS8, PDE6C, SDC4, CLN3, ZNF214, BDKRB2, SPINT1, ATP6V0A1, GPC1,
FAM135A, ZFY, PPL, PPP2R3A, CCND3, STXBP1, ZNF157, LAMB4, PPEF2, PEX5, CCNJL, SOD1, CALCOCO1, FGF20, ATOSB, RTN3, DHX32, ZNF674, GRINA, ATP2C1, VWF, SLC25A30, EMSY, PSEN2, PCDHA9,
TRIM36, WDTC1, INF2, USP9Y, PEA15, LRRC41, MAGEB4, CDKN1C, SBSPON, EIF1AY, TOM1, TEX12, PLAUR, TBPL1, HIVEP3, ZFP36, TTLL7, GCC2, REXO2, TMSB4Y, STIM1, NOMO3, UCHL1, TMEM94, ANGPTL4,
SBDS, TSHR, SEC63, MCF2L2, ARHGEF18, TRPV6, STAP2, PRR13, LRRC32, RAD21L1, TMEM184C, G0S2, GLTP, SEMA3D, EXOC6B, UGT1A10, VAT1, MFHAS1, SCGB1A1, MT1F, PLA2R1, GABARAP, AKR1B1, BSDC1, CSRP1,
KNL1, LRAT, ACP2, HBB, LHPP, TERF2IP, DRD1, NPHP1, CYP2A13, KCNJ2, SYNRG, GBE1, MAGEA8, SMR3A, CPPED1, ANPEP, SQOR, SEMG2, MAP2K3, CEBPG, CMKLR2, LAPTM4A, FBXO2, ERBB4, ZCCHC2,
MLPH, LPO, WIPI2, APCS, MFSD1, PLEKHM2, ABCC5, SLC38A1, NAMPT, DGKA, EMC7, BPNT1, STAM, ZPR1, TAF13, PKP1, HCN2, TMEM40, TMEM35A, SUPV3L1, PPM1E, BCL2L1, CFAP43, CACNA1C, ZNF14,
HMGCS2, TUBB4A, TRIM16, IDUA, MAGEA4, AGER, FGF12, SEMA4A, BNIP3, PF4V1, AKR1C4, ATP6V0D1, SLC35A1, PINK1, KATNIP, F9, FGF3, SMAP1, SAA4, ZNF91, SUMO1, VEGFD, ACOXL, GCNT1, OPTN,
SPSB1, TSKU, MGAT4B, USH2A, CFHR5, RELB, PAPPA, TNFAIP8L2-SCNM1, CHST15, PTPRG, EHD1, OS9, GLRA3, NARS1, AATF, MAP3K20, MT1M, YBX3, ADAM2, LRRC8E, MED13, ZNF257, SMR3B, KDM5D, GORASP2,
LILRB2, ACADVL, IFNA8, KYNU, ZNF254, TAS2R9, DNAJA2, TMBIM1, ELF4, OR1E1, PLIN2, IMPG1, PRSS8, NKX3-1, PSME4, KIF13B, AOC1, IGFBP1, WNT11, NPPA, TULP4, VPS4B, MAP7D1, GGTLC1, LAMB3,
HEXB, GAREM1, DKKL1, TWF2, PPBP, SLC7A7, CHRNB4, MAVS, TIPARP, ELAVL3, EFR3A, TXLNA, TMEM186, RIPOR2, PPME1, SH3GL3, TRPC5, ABCB6, TNFAIP1, POU2F3, VIPR1, ACTR8, NAA60, PENK, METTL9,
NUDC, OSR2, PFKFB3, TCHH, BHMT2, RAB2A, LOC100996750, H2BC11, EMC6, ASB1, FSD1, HECTD3, PSG3, NECTIN4, CYB5R3, PRH1-TAS2R14, STEEP1, PHF14, RPS6KB1, MTMR11, S100A12, LOC114841035, STAU1, DMRT1, TM9SF3,
GDI1, ATG4A, ENAH, EXT1, ETS2, GPR137B, PLD3, IFNA1, VPS4A, GNL2, BRINP1, RAB5IF, RTN1, NACA2, ADAMTS8, AOX1, RAG2, LMNA, NRG1, SARAF, ANGPT1, PGPEP1, PSMD14, EPS8, CNPY4,
JAM3, HID1, ANKRD11, MT1G, NECAP1, GFM1, CCDC144A

Decreased expression (627):
UBE2C, CDK1, CCNB2, KIF14, MRPS16, KIF20A, DCK, PSRC1, OXA1L, CCNA2, ASPM, TOP2A, CDC20, CDC45, TROAP, HMMR, STMN1, BIRC5, AURKB, HADH, NLRP4, CENPA, PLK1, SCYL3, NUP85,
KIF4A, PSME1, POLE2, FOXM1, SUV39H1, KIF15, MKI67, NUSAP1, LETMD1, PCNA, QARS1, CCNF, CDCA3, TUBB6, KIF11, AURKA, DLGAP5, PRC1, NCAPH, ASF1B, UBA2, NEIL3, TPX2, CYCS, HJURP,
C1QBP, CD320, SH3D19, PTTG1, RACGAP1, IMPDH2, PARP2, METTL4, HMGN1, THAP11, MYBL2, COQ6, CDKN3, TACC3, PIMREG, KNTC1, FANCI, CKAP2, NCAPD2, AHCY, SLC37A4, FANCG, DDB2, KIF18B, HAUS4,
ZNF783, MPHOSPH9, EZH2, PSMG1, HMGB2, CENPE, APEX1, CS, STOML2, MAD2L1, PSME2, PMS1, DDX50, POP5, CETN3, KIF23, ITGB3BP, POLE, DNAJC9, CDCA8, LRRC20, DARS2, LRIG1, OXCT1, MCM3,
CENPM, DBF4, SKA1, METTL17, TUBG1, SLC25A5, OSGEP, EXOSC8, MELK, FRAT2, TDP1, APEH, CKS2, MCM5, DEPDC1, CEP192, SLC5A6, PUS1, GPHN, PLGRKT, BRCA1, CDC25C, CCNB1, SLC2A4RG, BCS1L,
SDHB, NCAPG2, TARBP1, FANCC, PAFAH1B3, BOLA1, WDR6, TRMT5, FBXO5, AXIN1, SLC17A9, SPAG5, CDT1, ACOD1, HNRNPF, ERAP2, TSPAN12, BUB3, POLA2, POLE3, HSPD1, MCM6, SNRPA, CCNL2, ZWINT,
PBK, CEP55, NUP37, DTYMK, MMS19, CZIB, DSN1, SPC25, GLCE, BZW2, LSM2, STARD13, RFC3, FEN1, MIS18A, UXT, SLC43A1, MGP, SESN1, XPO1, PSIP1, YEATS4, BARD1, SLC25A10, EVI2B,
CDH10, ARHGDIB, COG7, VRK1, ZNF211, NUP42, CBR4, CDC7, DET1, PPRC1, USP39, SUPT16H, SDHAF3, SLF2, TMPO, CCIN, KIAA0586, DECR1, GNB1L, TTC31, CCNT1, SMYD5, PLSCR1, GINS1, YKT6,
NEK2, NDUFB6, RNASE6, RAD51AP1, ERCC6L, E2F8, SLC25A40, LIAS, SMC4, CCNG1, MTHFD1, MORC3, ZNF26, SPDL1, ARHGAP15, CASQ2, PARP16, ADSL, OIP5, EIF3D, MRPL16, CD58, POLD1, BLM, CCNB1IP1,
USP1, ATAD2, RABL6, XRCC6, ZFAND1, OSGEPL1, CEP76, MSMO1, NDC1, TRIP13, NDC80, FZD4, GGCT, ZDHHC6, RRM2, MRPL12, IMPACT, TOMM22, ATP5F1A, ZNF32, UBAC1, MKKS, AGAP4, RUVBL1, GINS2,
CDK4, MDC1, CKS1B, CBX3, PRKAG1, H2AC25, NT5DC2, KIFBP, MCM7, PLA2G2A, TMX2, NUP54, KAT2A, CILP, ANKRD10, BCKDHA, NDUFA7, DDIT4, POLA1, TRAP1, GNL3, DUT, RHOT2, FAM111A, LBR,
BCHE, FKTN, TIMM9, TIMM23, TSPAN6, PCNT, NUP43, TCEAL1, POT1, ANAPC5, ZNF146, CNNM3, NXT1, SNRPD2, GCN1, RFC2, FJX1, CHEK2, LOC124900193, GPR183, EIF3E, AGPAT1, CPT1B, ZNF862, TTK,
HOXC8, FIRRM, UBXN8, P3H4, ENTR1, HOXA5, ACYP1, METTL3, MRPS2, SRSF7, GTSE1, TARBP2, ZNF22, GATD3, IPO4, LCP2, POLR2M, PTCD3, RIC8B, KYAT1, GAS1, AKR7A2, HMGCS1, INTS14, ABHD10,
KPNA2, RFC5, IGBP1, SSRP1, KDM3A, ZBTB25, CLN6, TSC22D3, TRIM66, UNC13D, HSD17B11, NPM1, PRR5L, KLK8, ZNF274, DDOST, HMGB1, MRPL42, TP53, GATM, TLR4, CD69, DNM1, MLC1, UCHL5,
MRFAP1L1, INTS8, ATP5PO, ELOVL2, SCML1, ARHGAP19, SMC1A, STIL, IFITM3, RBMX, DPM2, MRPS27, RRM1, SIGMAR1, PSMB8, CHODL, PCLAF, DHFR, FBL, NUP107, PIGG, EPCIP, NUP205, MEX3C, BORA,
CSE1L, NUP93, GMPPB, IGFLR1, ILF2, PIGN, ZNF282, REXO4, SLC17A1, NEMP1, ALLC, MRPS7, NSMCE4A, NPM3, LSM5, COX15, ABCE1, TMEM51, CLEC11A, NCAPG, KIF18A, HIRIP3, ZNF302, EXOSC5, GUCY1B1,
ZNF16, OAS3, ANGEL1, KANSL2, PTPN3, SIRAL2, MAB21L2, RWDD2B, FBXL4, CDC25B, DCHS2, HOXA4, MRPL17, DCP2, ANAPC1, RAB33B, THG1L, OXLD1, RMI1, SNRPE, MTA2, LAMP5, NUP133, SNRPG, HMGN2,
MRPL39, HELLS, FANCA, MAP2K5, ZNF83, RPRD1A, RLIG1, UBR7, RPS9, ZNF692, TMEM106C, CENPU, SRSF6, CGRRF1, CEP85, PYCR1, RAN, DNAJC15, PPP3CB, GID8, ZNF189, EIF3K, RAB3D, CATSPER2, CPOX,
S100A4, COQ3, COL3A1, MXD3, EVL, FAM193B, ETV1, NLE1, CHL1, RAB27A, ACP6, LSM6, TBC1D2B, PAXIP1, FOXRED2, SOAT2, FAN1, CA9, KHDRBS3, SLC35E2B, NHLRC2, F2R, PAM16, KLHDC8A, DNMT1,
THEM6, ZNF266, P2RY14, PARG, DHRS4, BTN3A2, ATP5F1B, POLL, HAND1, SLC4A4, FAM216A, COQ9, NUDT21, RBM4B, IMMT, GEMIN2, PEX12, COASY, LAS1L, ASPHD1, ENDOG, HOXC4, SRMS, URM1, TRMO,
RAPGEFL1, ERLIN1, TRIB2, EIF4B, GTF3C4, FXN, COLEC11, PILRB, MSH2, TOPBP1, PANK4, GMPR2, SYNGR3, CLCN5, TOPORS, PAXBP1, HSPA8, SLC29A2, CENPS-CORT, DDX39A, HNRNPL, ARHGEF9, TRMT112, COG2, NFIL3,
TCF21, SERPINH1, TAF5, BRD3, MAP3K10, STAT5B, DONSON, RASSF7, SHCBP1, NDUFS3, AP3M2, HTRA2, RUVBL2, HLTF, LSM4, MEIS1, DCLRE1A, PLEKHF2, RANGAP1, CDKN2C, NAT9, POLR1A, HIP1, MYG1, NES,
LDHA, PAQR6, ZBTB5, CHAF1B, SGSM3, PRPF4, NFYB, MTG1, MGA, LY75-CD302, SCD, S100PBP, ANAPC15, TBX2, FAR2, MANEA, IGFBP7, ACTR1B, COX16, UQCRC1, ARHGAP11A, NUP155, ITGA7, MCM4, KCNA3,
POLK, CUTC, CAMK2G, PCYT2, PRSS2, NUDT6, GGNBP2, RBL2, CSTF3, ARC, INTS11, KIF20B, SUCLG2, CPAP, GART, FN3KRP, COQ2, CD200, SMU1, SPPL2A, RASSF1, LAIR2, SLC19A1, LYPLA1, PIPOX,
SNU13, ATP5MC2, H2AZ1, SELL, CNTRL, PAGR1, UQCRFS1, RGS1, BACE2, SNRNP25, ARMC1, NTHL1, TFB1M, GALK1, PTPRK, TEX30, XPO4, SLC30A9, PHF2, MAGEC2, RNF38, TMCO6, HDAC2, KAZALD1, DDX46,
INPP5E, TRIM27
